# BRD-K47983010_BX-795_HA1E_24_h_3.33_um

Organism: Homo sapiens
Source: Harmonizome dataset LINCS L1000 CMAP Signatures of Differentially Expressed Genes for Small Molecules
Set type: small molecule perturbation
Association: gene-small molecule associations by differential expression of gene following small molecule perturbation
Measurement: gene expression by L1000 assay

Increased expression (63):
CKM, LDB3, DGKA, KLHL41, CTSD, MYL1, AKR1C3, TNNC2, TST, ST6GALNAC2, SH3YL1, CNOT4, FHL1, CCL2, MBNL2, CFD, CRIP2, NEB, SERPINA1, TNNT1, CLC, AQP1, SRSF6, AKR1C1, TARP,
CCND2, EGR2, KRT19, MYOF, DHRS2, S100P, MYOT, DPP4, RPS5, IL13RA1, TNNC1, PEG3, PDGFC, SOX9, 1060P11.3, SELE, ENC1, KRT18, MPO, MYL2, ELANE, MB, ANXA4, TCTN1, PKP1,
CSTA, ADD3, TTN, S100A10, CLIC3, RAB29, ALDH5A1, MS4A3, MSANTD2, MYBPC1, DSP, RHOBTB3, AKR1C2

Decreased expression (37):
BNIP3, CNN3, LOX, NID1, FKBP1A, YWHAE, BASP1, LDLR, TPM4, PROM1, IGFBP3, FCGR3B, SCD, LEFTY2, CXADR, CXCL14, PDGFRA, BPHL, ALOX5AP, SERPINE1, LAPTM5, BIRC5, OXA1L, CAP1, CD24,
TNC, RHOB, CDH3, CSRP2, TDO2, MAGEA3, EPHA3, ITGA4, UCHL1, CD300A, MSN, SHC1
